# SURF4

Organism: Homo sapiens
Source: CM4AI KOLF21J CRISPRi Gene Perturbation Atlas, Harmonizome

Up-regulated genes (256):
ABCA4, WDR62, TBC1D28, OTC, HTR3B, NHERF4, AMOTL1, TG, MID1IP1, TAS2R46, ZNF789, SLC6A4, PTPRH, NRG4, LTB, PON1, MT1HL1, FUT6, GABARAP, MARCHF6, MEIS1, CHST8, WFDC1, GUCY2F, DAP,
CALU, CFHR3, MEOX1, GPR132, PCARE, SFTA2, TNFSF8, ETV3, SNTN, PLEKHH2, LONRF3, PCDHB11, PDE6A, GJB3, SDSL, DEFB107B, MIEF1, RPL12, AGO3, NOX1, RPL29, SLC6A7, PTP4A1, KRT80, ENTPD8,
ESYT3, MBD3, GKN2, SLC22A14, HAPSTR1, SEC63, MEIG1, STRIT1, GOLM1, IL12RB1, ABRA, MGAT4A, SIX3, GSC, BSX, GPX8, STEAP4, SEC31A, PMM2, PNPLA1, DEDD2, PRSS57, CHAD, FBXO34, ADORA3,
TM4SF1, IL40, AICDA, PPIB, MRPS16, GOLGA3, TMEM132A, COPA, ME1, HAS1, TEX53, NFU1, TMEM276-ZFTRAF1, ASCL5, TREX2, OPN5, NABP2, MYO16, TAOK3, TLE7, GORAB, AWAT2, OR1C1, DMRT3, CIMIP2B,
HLA-DQA2, TRIM72, DBX1, LRRN4, TMPRSS15, HRG, POU4F3, ARCN1, NKX2-5, ZEB2, RSRP1, OSTC, SPINK14, CCDC174, NKX6-1, OR51L1, TMEM235, SH3GLB1, OSM, RNF44, ATP6V0D2, SERPINB11, TFG, PPCDC, STAR,
FAM90A1, LRRC56, SOX14, NFAM1, DCN, MS4A4A, NAGA, AVPR1B, DMRT1, NXPH3, POU2AF1, OR52H1, ST6GALNAC1, OR14K1, COG2, CYP4A22, JHY, SLC35B2, KCNH3, PAX9, IL23R, SLC35G5, NYX, MFNG, PRPF6,
SLC5A7, HSPA5, FOXH1, C6orf89, KDELR2, TNFRSF9, CHST5, AFM, SAA4, EIF2AK1, MS4A6E, MOBP, APOA2, COX6A2, H2BC21, TAB1, ESD, ADGRG1, EPS8, CNR2, DAW1, SPDYE6, NTSR2, ITGAX, KLHL10,
PRR4, CLEC9A, RHCE, RALY, TMEM201, LILRA4, SERPINA11, MAEL, BRCC3, OTUD5, NANOS2, H3C3, NOTUM, NLRP6, TMPRSS13, REL, CFAP107, PCDHGC4, WFDC9, ADAD2, WDFY2, LRRC25, GPS2, MTCH2, PRR15L,
NXPE2, FLACC1, SERPINA6, WDR93, IGIP, MLN, LIMK1, TOR1AIP2, CFAP141, EVL, TAS1R1, HSP90B1, ZNF573, LY6S, OR10A5, KLF1, CXCR4, TM4SF4, ZNF681, IPPK, P2RY13, LDLR, AWAT1, LCN10, SLC30A7,
CRELD1, CBFA2T2, KANSL3, MSS51, HAL, CCDC154, SYVN1, GLT1D1, PTCRA, AQP7, SEC24D, TAL2, ST18, HMGCS2, TMEM179, PBXIP1, COMP, AMER1, PCDHAC2, CNGB1, FTL, DUOXA1, CTSD, TMEM243, TMEM100,
OTOP2, VCX3B, TRIM42, SUPT20HL1, CLCA1, GPALPP1
